CPC008 MCF7 24H-ncgc00185094-01-10.0
Homo sapiens, Enrichr library LINCS L1000 Chem Pert

Set type: genes differentially expressed after treatment with a drug or compound
Resource: https://clue.io/

Up-regulated or higher (78):
CTBP2 CFH AMACR DUSP22 CAPG ANKRA2 LOC100170939 ARHGAP19 SH3BP5 NOX4 ADH5 ATP6V1D USP14 KCTD14 PIN1P1 ADCYAP1 IL21R ZWINT PARM1 CNPPD1 SLC7A6 C5 NOP14-AS1 DHX38 BAG4
MRPL15 AMDHD2 BHLHE40 METTL4 LOX ENDOU TAF1A KCNJ12 KCND3 ZWILCH BAIAP2 PDLIM2 UBQLN2 ANAPC5 NYX SRCAP CCND1 ZXDC CALU PNP IQGAP1 CLDND1 VPS26C APOE ZXDB
BNC2 RPAP1 KCNA3 ARHGAP22 FERMT2 DTNA LMO4 BBS4 CRYZ CEP164 ARPC2 ATRAID LEPR ARHGAP11A B9D2 MUSK CASP6 TMEM59L ITIH4 RAD50 EI24 HNRNPA3 PROS1 ADAMTS7 HTR5A
ABCA5 C1orf56 GGA2

Down-regulated or lower (177):
CCDC25, CNOT4, CIC, CCT8L2, ADRB2, GUCA2B, PTPRC, MTCL1, HADHB, ANK2, GNB3, GH1, ANO10, SNCA, ARSB, B4GALT4, H2AZ2, FLT1, DDR1, CYP2D6, ANKRD12, KIF14, TFDP1, DBN1, DCAKD,
ANKHD1, BTD, ZC2HC1C, CROCC, ARHGAP26, COA1, EIF4EBP1, RALA, GPX7, ARHGDIB, NRTN, MYL9, ARMC8, KPLCE, PIN1, DUSP4, EHMT1, ATP6V0A1, FGF18, CLDN9, DEPDC5, CD86, COL5A1, MAPK13, ATP6V1D,
GPLD1, ADRB3, CES3, BAHD1, GPR25, ACOT13, ALOX12, GPATCH3, TRAM2, OXCT1, GNAS, ADAM22, UBE3C, GFI1B, GAP43, TIMM17B, PANX1, IPO9, AMH, DEGS1, NIBAN1, LSR, GTF2A1, WIPI1, SACK1E,
ANPEP, C2CD2, GABRA5, ARL1, ALOX12B, GABRG2, ANXA3, PIP4K2B, FRAT1, CENPA, BAD, JMJD6, POLE2, HMGCS1, ADI1, PRKACA, ANKRD2, CCNC, CCL5, DOCK6, BABAM2, ADGRB3, GK, PGGHG, IGHM,
DDOST, BTN3A1, MAOB, OPLAH, ELMO1, BFAR, CNIH1, AMD1, CHD7, CPNE3, ABRAXAS2, AP3S2, KIFBP, ASTN1, ASB1, CAPNS1, CASP2, SATB1, RSRP1, ADCY1, GATA3, CILP, GAS7, REX1BD, CHRNA4,
EGFR, GNG11, TOR1A, GMIP, ARID1A, RETREG2, CDKL5, DUSP3, DAXX, HNRNPC, CD7, CDH18, ANKLE2, ADGRE3, PSME2, ATP7A, ARHGEF40, CD84, H2BC9, ANKRD27, KHDC4, EED, ADAM5, GUCY1A2, DNASE2,
FOLH1, ACRV1, BCAP29, CDC14A, C6orf62, CD47, NRSN2, COL4A6, CHI3L1, BLMH, DIAPH2-AS1, BCL6, RFX5, ERG, ATP5MJ, DHX9, APAF1, FXYD3, BCAR3, LAGE3, FERMT2, H2AC11, ACTB, AMIGO2, AP4S1,
STAT5B, GFRA3
